# Cell-essential genes in DOK

Organism: Homo sapiens
Source: BioGRID ORCS
Library: Human CRISPR Library v.1.1 (CRISPRn, knockout, Cas9)
Format: Pool, negative selection
Genes scored: 17995
Analysis: BAGEL
Hit criterion: Score.1 (Bayes Factor) > 0.0
Study: Behan FM (2019), PMID 30971826

Genes with a Scaled Bayesian Factor (BF) greater than 0 were identified as fitness genes (hits) for this cell line in this CRISPR screen. The modified BAGEL analysis computed gene-level BFs by the sgRNAs by averaging them instead of summing them. A 5% FDR threshold was used.

Hits (1197):
YARS1 UPF2 UBL5 POLR1F TICRR THOC2 SNRPG SNRPF SNRPE SNRPD3 SNRPD1 SMU1 SF3B3 SF3B6 SF3A3 SEC61A1 SBDS SARS1 SACM1L RPS7 RPS3 RPS28 RPS23 RPS20 RPS18
RPS15A RPS15 RPS14 RPS12 RPL5 RPL37A RPL34 RPL21 RPL18A RPL15 RPL12 RPL11 RPA1 RGPD6 RBM39 RAN RACGAP1 PSMA6 PSMA2 PRPF38A PRPF19 PRELID1 POLR2K POLR2B POLR2A
PFDN6 NPIPA5 SNU13 NCAPD2 NARS1 MAD2L1 LSM5 LSM3 LCE1E KIN KIF11 H3C13 H2BC7 GTF2B FAM86B1 EIF2B2 DHDDS CDK1 CDC27 CCT6A CCT4 BCL2L2-PABPN1 BANF1 AURKB WDR33
PHB2 PLGLB2 TOP2A RPS8 LSM2 RPL13 GINS1 TUBB POLR3B RPL3 POLR2H DARS1 COPB2 UBR4 EIF1 EIF4E RCC1 WDR1 PSMA3 ERH KIF23 GTPBP4 NAA38 PLK1 SRP19
RPS21 DTL CCNA2 CCT3 RPS11 PHF5A TRAPPC3 ESPL1 CRKL GTF2E1 UBA52 TCP1 RPL6 RAD51 CARS1 CCT8 HSPA8 PSMA1 SNRPA1 ABCE1 CLP1 RPL26 RPS19 PSMC4 ACTR10
KCMF1 DYNC1I2 POLR2G TBC1D3F CDC7 PUF60 ACTL6A PHB1 NSF ATP6V1A RPL8 GINS2 SF3B5 RPL17 GTF2E2 MCM2 EIF4A3 RPS16 ATP6V1B2 CKAP5 RPL31 LARS1 SPC25 XPO1 RPL10A
RBMX FARSB EIF1AX NUTF2 RHEB NOP58 GSPT1 HNRNPK YPEL5 CPSF3 SRP54 ORC6 PSMD12 PSMB2 MARS1 BIRC5 SAP30BP TMED10 PSMD11 MED6 MCM7 GNL3 MFAP1 CDK9 SDAD1
RPL19 PAFAH1B1 GRB2 RPL36 SNRPB2 ANAPC10 INTS11 VPS28 UBE2I RBM17 OPA1 EIF3A ATP6V0C POLD1 MED11 RPAP1 SMC4 HAUS3 HNRNPL PPIL2 PSMB3 SRSF3 POLR2F SRBD1 RPS25
DAD1 CDC37 PRIM1 LSM7 CENPC HINFP PSMC3 PAM16 EPRS1 SNUPN WDR26 UBE2H RRM1 CIAO2B XAB2 SUPT5H YJU2 NAA50 MED31 CLTC SRSF7 EIF3B METAP1 RBX1 RPA3
PPP1CB CSE1L KPNB1 ALG1 SPC24 RPL23 CENPM AARS1 PTPN11 WEE1 SEC61G ECD CTDP1 CENPN NCBP2 FBXO5 QARS1 RPL30 RPL38 H2BC3 DNM2 LONP1 GINS4 PTPN23 ARIH1
POLR2C CDC42 NUF2 PCNA CIAO3 EEF1A1 HAUS1 TARS1 POLR3A MTBP XRCC6 SF1 URI1 RPS4X TINF2 RPSA COPB1 DDX56 CWC22 MAK16 CENPE TSR2 SUPT16H EFL1 RPL22
ISCU RANGAP1 IGBP1 NEDD1 DONSON TXNL4A MCM6 COPS5 POLR2D SDE2 LSM4 ATP6V1E1 RRM2 GARS1 CDC20 RPL32 COPA PRPF8 EXOSC9 CDC123 CRNKL1 CHMP2A DDX6 ELL CDC16
CIAO1 ATP2A2 SNRPD2 RPS9 SF3A1 KARS1 EFTUD2 CAPZB ERCC3 SART3 TONSL UBAP1 TBCA VPS25 PRELID3B RABGGTB TUBA1B EIF2B4 MT1E YBX1 H2BC9 SLU7 GNB1 TRMT112 RARS1
PSMA7 PSMB6 MED20 PSMD6 BUB3 TRNT1 SRSF1 POLR3F TSG101 PKMYT1 PFDN2 PPP1R11 RPL27A USP39 HMGCS1 CDC45 SSU72 TOPBP1 TOP1 NUDT21 PSMB4 TTK RPS5 EIF2B3 CDC23
GPN1 AAMP PPP1R12A PREB RACK1 IK POLR2E NCAPG RPS27A FIP1L1 ATP6V1D NIFK YAP1 VARS1 PSMB7 COPZ1 TARDBP NKAP POLR2L EEF2 TIMM13 KRTAP5-10 KNL1 IMP3 CHEK1
LTO1 U2SURP PSMC6 ANKLE2 WDR82 LUC7L3 RPS24 DDOST NAPA ANAPC1 RNMT RUVBL1 PSMA5 EIF2S1 PHAX RNF113A RPS13 PFDN5 RPL4 RAMAC CCT2 NVL NDUFC2-KCTD14 INTS9 TRAPPC8
POLR2I NEDD8 SUPT6H H2AC14 ALYREF TRIM37 BNIP1 RPL7L1 RPL7 SKP1 EIF2B5 PPP1R7 MEPCE BRF2 ACTR2 SF3B1 DUT PSMD3 EIF2S3 RPL27 RPL14 PPAN CENATAC UBA1 BUD23
DDB1 CHMP6 SNRNP200 PRC1 TOP3A FKBP1A PFDN1 PPP1R15B GPN2 RPF2 DHX37 PRAMEF6 NRBP1 COPS2 CLNS1A CSNK1A1 UBE2C U2AF2 CMIP GGTLC2 RPL35A RPLP1 DHX16 EIF5 CDC5L
PSMD1 LCE1A TUT1 ALDOA COPE MCM5 RRN3 TRAPPC11 YKT6 CINP DDX18 CDK11A MRPS10 INTS8 DBR1 ALG11 HCFC1 INTS2 TTC27 ARPC3 PGGT1B RPL13A FNTA DCTN6 PRPF4
PSMD14 TUBA1C SRP72 PMF1 RPS2 THOC7 SNRNP27 SMC1A CFAP298 MED7 USP17L5 CAB39 HAUS7 RHOQ RPL18 AFG3L2 ARPC4 MPHOSPH10 SPDL1 H2BC15 SNRNP70 RAD21 BRF1 DDX47 MRPL23
H2BC4 MED14 NOP16 RSL1D1 NUP133 SS18L2 TIMM44 ZNF431 RPS6 KRTAP5-6 EDF1 RBBP6 UBE2L3 PLA2G10 MED4 POLR3K HAUS8 U2AF1 SOD1 SFPQ RBM14 GPN3 ECT2 HARS1 FCF1
EIF3I UBTF HEATR1 FARSA ARCN1 MIX23 MYC DHX36 RUVBL2 POTEI PSMA4 PNPT1 NDUFB3 IFITM3 MAD2L2 MTREX DHX9 SNW1 MAX MTOR EGFR ACTR3 WDR43 COX19 USP5
RTF2 MED28 USP7 MRPS5 RBM25 NSL1 ORC1 VPS37A MRPS21 ATP6V1G1 INTS4 SRSF2 RPLP2 UFD1 FIS1 RRP9 DYNC1H1 ZNF407 TAF6 DDX10 EIF3F SNAPC4 SIN3A TEAD3 POLA2
SKA1 TCOF1 CHCHD4 MDN1 MRPL34 INTS10 CHAF1B ETFRF1 SCFD1 TPR NUP98 NRF1 DKC1 KAT8 SF3A2 SMC3 INTS1 729574 VCP NMD3 ZNG1C GAPDH NPLOC4 NSA2 SRSF10
PAK2 HNRNPM SEC13 SNAPC1 RPL24 RPL23A HYPK CENPI MRPL54 PPP2CA PDCD7 CCT7 EIF3D GTF2F2 WDR77 NUP160 UFC1 PPIAL4G SSX2 PFDN4 UPF1 METTL16 SYMPK ABCF1 RPL36A
UBB CDC6 NUP54 GPKOW BET1 NUS1 RINT1 RPL28 RBMX2 RCL1 ZNF98 NCAPH MED30 MRPL10 EIF2S2 WDR70 PMPCA COX7C VDAC1 NUP205 SF3B2 LIN52 CDCA8 MRPL36 SRP9
NUP93 COX17 BUD31 CLSPN NOL10 ZNG1A ARL2 RFC4 PRPF40A RIOK1 RGS13 CCT5 PPP1R2 AQR NACA ANAPC4 RAC1 STX18 SEH1L TOMM22 PIK3CA RPL35 HAUS6 TANGO6 PDPK1
ARF4 POLR3H MAEA ZBTB17 GNL2 WARS1 MZT1 WDR75 COPG1 VBP1 CDK7 RIOK2 NDC80 SLC35B1 LSM6 AURKA DAP3 CDT1 BCAS2 AK6 CENPW GEMIN5 OGT CHAF1A RRAGC
CA5A DHX15 HSPE1 ATP6V1C1 PSMD2 PMF1-BGLAP PGAM4 RMP64 NCBP1 UTP11 ALG1L1P PRMT1 STRAP VIRMA DNTTIP2 DDX54 DHX8 MRPL45 ERLN GOSR2 PSMD13 EIF3G NUP214 MRPS14 ACTB
POLR1B ERBB3 HNRNPC FBL SMS FAR2 MCM3AP USP10 YWHAE ZFP36L1 SMC6 MTPAP MCM10 EIF4A1 NHP2 PSMC1 RPAP3 PNO1 LCE2A MMS22L EXTL3 NPAT DDX20 BCCIP CCNK
SMG6 SNRNP25 ZWINT EIF3J TUBG1 THOC5 RFC5 UGT1A5 COPS4 SSB WAC ISY1 RWDD4 FAM133B BOLA3 WDHD1 RRP15 SRP68 CRCP NUCLEOLIN ABCB7 MRPS18C MED17 PDRG1 RNGTT
CPSF2 MRPL20 WDR46 ANAPC5 TBL1XR1 PHGR1 TM2D2 CTCF INO80 BUB1 MED27 SENP6 MRPL41 SF3B4 RPLP0 EEF1B2 GRPEL1 ELOC STAMBP ING3 PRAMEF5 CACTIN BNIP3 DIMT1 TRAPPC2
PPP3CB PDCD11 ZPR1 SPOUT1 SKA2 DUXA NAPG RRP1 WDR3 FOXK1 NUCKS1 HNRNPU RBBP8 RPP38 DEFB129 GAR1 PABPN1 THOC1 SLC9B1 EIF4E2 FCER1A AFG2A TPT1 NSFL1C RPAP2
TRRAP CPAMD8 HAUS4 SNAPC3 HSPA5 DPH3 SRRT SGO1 RABGGTA TFAP4 TMEM183A PAPOLA H2AC6 RPP14 DNAJC8 NAT10 RBMXL1 RBBP5 TAF1 BRD4 INTS7 DPY30 NFS1 INTS12 IPO11
GOLGA6A KLF5 ZNF207 TCEAL7 YTHDC1 TERF1 AKTIP MIS12 LIN9 NBAS PRKRIP1 MRPL37 ICE2 ZBTB41 COPS8 SNRPB SHOC2 TXNL4B HTATSF1 TIPIN PRPF6 SCG5 PDCD5 IFNA5 FAM91A1
METTL15 NELFCD BIRC6 NOLC1 ELOB NUBP1 IQCB1 EEF1G ISCA2 NFYC UQCRFS1 NUP155 GTF2A2 FAM133A UBE2V1 PPP1CA LCE2C LCE1F SPANXN4 MFN2 FAM32A MED12 UTP25 NRDE2 RFC1
AKIRIN2 ISCA1 PPP2R3C HAUS5 POLR3C SETD1A CDC73 BCL2L1 ZMAT2 LSG1 UBA2 PSMB1 THOC3 ATP6V1H POLE2 SLBP MRPS11 INTS6 RANBP2 MCL1 DDX46 LCE2D POLA1 HSP90B1 TOMM40
SRPRA PCBP1 SCGB1C1 IFNA21 LAMTOR3 DYNLRB1 SYF2 SMARCE1 KIAA1143 HSBP1 RBBP4 CCP110 NAA15 THAP5 EXOSC7 CD9 DDX59 PES1 CCNH IFNA4 CSTF3 SUDS3 CMPK1 INCENP ATP5F1D
ADAR ELP3 PRPF18 ANKMY2 SKIC8 POLE PYROXD1 SPINK14 H2BC6 USP37 ALG5 USPL1 ZNF285 TMEM165 UBE2D3 POLD3 BYSL H3-4 LTV1 9142 GBF1 CHMP4B SNF8 CHERP BARD1
LGALS9C GLRA2 UTP14A RBM22 SSRP1 TFB2M EXOSC3 BRD8 GABARAP MRPS18A PSMC2 ISG20L2 GAB1 RPS29 BMS1 H2BC11 GABPA CDC25B NCKAP1 PSMG3 SUPV3L1 SUCLA2 ABT1 VARS2 MED21
IPO7 NOL12 PSMB5 POP1 PNISR CAPRIN1 LDHA SCAF1 MRPL35 DGCR8 MRPL3 PLRG1 GOT2 UTP4 PPA1 SHLD2 WNK1 RPP21 BUB1B DDX52 NOL6 SMARCB1 MRPL39 TUBG2 IPCEF1
POLR1C VNN2 UQCRH PARL CHMP5 ATP6V0D1 H2AJ CCNYL1 RNF4 EMC7 ARID4B KRTAP5-11 BTAF1 MRPL21 MAP2K4 FSAF1 NAA10 MRPS31 IMMT ZNF705D OTOP1 DCTN2 GINS3 PSMG4 MRPL18
UQCRC2 TRIAP1 AHCTF1 TPX2 PDCL2 DDX41 AP2M1 NELFA AKR1B15 MMS19 EXT1 ATP5F1A PSMD4 DNAJB6 LLPH TBCB HEPN1 TTC1 MCM4 COX7B RANBP1 CDK6 CEND1 SRP14 RFT1
TRIO CEP192 ELAC2 WTAP UFM1 COX6B1 NOC2L MASTL RNF20 UBA6 TBCD POP4 NUFIP1 TRAPPC5 SNX6 TXNRD1 VTI1B CDCA5 ALG13 ELP2 MCM3 NCKAP5L ZCRB1 MRPL43 TFIP11
H2AC17 EIF3C ZNF335 MRPL11 YWHAZ CHMP3 ASCC3 SFTA2 MAP1LC3B CRLS1 MED22 RRP7A ANAPC11 RAE1 HAUS2 MTRF1L CRIPTO RPA2 MRGBP POTEJ SON NOP14 CDK2 SMC2 BCLAF1
APIP LTF UEVLD RPL37 DDX39B ACTR6 TMA16 NDUFA11 RASA4 CTDNEP1 RBM8A CCL7 AATF H2AC7 VCL MCPH1 PCF11 GGTLC1 ALG2 IGF1R KRTAP5-3 SMC5 POMP HGS ST3GAL1
SLC39A7 NUP62 NCAPG2 FERMT1 KRTAP12-4 DEFB4A ARL4A MRPS35 PFN1 CRIPT DNM1L POLD2 ALG14 URB2 PNPLA8 COIL ZMAT5 TRAPPC1 GTF3C2 H2BC8 GGPS1 WDR36 URM1 TP53RK KRTAP5-7
YAE1 ZNF486 SEM1 UBA5 TUBGCP3 ZCCHC9 USE1 NUP50 SMG5 NUP85 AK1 TUBGCP6 RBMS1 ZNF830 TCERG1 PNN RAB6A LCE2B UXT BDP1 SPANXN3 CRIP3

Cells: DOK (Cancer Cell Line)
Setup: Timecourse, 14 Days
Phenotype: cell proliferation
